Gene set: Volasertib_SNU-423
Species: Homo sapiens
Database: Harmonizome dataset Tahoe Therapeutics Tahoe 100M Perturbation Atlas
Description: Volasertib perturbation in SNU-423 cell line (Tahoe Therapeutics)
Set type: drug perturbation
Association: gene-drug perturbation associations by differential expression of gene following drug perturbation
Measurement: gene expression by RNA-seq

Increased expression (100):
HDAC9, KCNMA1, IQCJ-SCHIP1, GBE1, GLIS3, IGFBP3, PDE10A, COL6A3, HMGA2, VCAN, ZSWIM6, AKAP12, MAGI2, AGAP1, TRIO, HIVEP2, CDH13, FNIP1, GRIN2A, RND3, GPC6, EEF2, ASPH, MYH9, TMSB4X,
INTS6, SOD2, ATXN1, SMAD3, KYNU, MACF1, HSP90AB1, ZBTB38, GOLGB1, FRMPD4, SQSTM1, IMMP2L, ITGA2, TMEM132D, HSPA5, PHF3, ETS1, HERC4, CANX, IGFN1, DST, BACE2, SMYD3, NEDD4L, EFNA5,
ABL2, RAB7A, IARS1, AHNAK, OSBPL8, LAMC1, AFF3, ZBTB20, TNS3, COL5A1, SIPA1L1, NHS, EGFR, APP, B2M, FBXL7, DUSP10, RPL14, VEGFA, DCBLD2, ANKS1B, ZFAND3, RBMS3, RBFOX1, ABTB2,
RFX3, AKT3, HSP90B1, KAT6B, ZEB1, MLPH, PPP1R15A, PAPPA, PTPRK, PLOD2, EXT1, EXOC4, ABTB3, EEF1A1, RUNX1, PCBP3, SMG1, EHBP1, RAD51B, FAM20C, CAMK1D, PALM2AKAP2, ARIH1, NFATC2, TBC1D22A

Decreased expression (100):
SPARC, GAPDH, UGCG, NAMPT, TMSB10, MARCKS, MT2A, FTL, FN1, PTMA, PABPC1, RPS6, NUCKS1, TOP2A, ITGB1, RTN4, HLA-B, RPL35A, EGR1, RBPJ, ADM, COL1A1, CCNL1, ELL2, HMGA1,
CENPF, TXNIP, NDRG1, POLR2A, RPS23, SERPINE1, RPS19, GNAS, RPLP1, RPL23, KHDRBS1, GPRC5A, PFN1, KLF6, UBA6, LOC112694756, TAPBP, TMEM41B, ZNFX1, IFIT2, IFITM3, S100A9, HIF1A, RPL35, POTEF,
PCBP2, CTSD, STAT1, SLC25A5, RPS24, IFITM1, DEK, RPL36, RPL32, PHIP, RPS4X, PNISR, EDIL3, RPL9, ZNF292, PSMA7, RPLP0, RAB6A, UQCRB, RPLP2, PHLDB2, UBC, FOSL1, ARF4, BASP1,
RPL19, MAP3K2, RPS14, MKI67, RPL11, TPX2, H3-3B, YWHAZ, WASF2, ZFP36L1, CAPZA1, ATP13A3, DSTN, TSC22D2, COL1A2, WDR45B, EIF4A1, HILPDA, RPS11, PDIA3, FAM13A, NKTR, ARPC2, FRMD4A, RPS15
